Gene list: CRCGN014_HEPG2_24H:L09
Species: Homo sapiens
Database: Harmonizome dataset Carcinogenome Chemical Perturbation Carcinogenicity Signatures
Description: a-1,2,3,4,5,6-hexachlorocyclohexane 40.4 um perturbation at 24 h in HEPG2 (Carcinogenome)
Set type: small molecule perturbation
Association: gene-small molecule perturbation associations by differential expression of gene following small molecule perturbation
Measurement: gene expression by L1000 assay

Increased expression (13):
- MAP7 (microtubule associated protein 7)
- P4HTM (prolyl 4-hydroxylase, transmembrane)
- EPHB2 (EPH receptor B2)
- CHN1 (chimerin 1)
- GSTZ1 (glutathione S-transferase zeta 1)
- STK10 (serine/threonine kinase 10)
- GPATCH8 (G-patch domain containing 8)
- MOK (MOK protein kinase)
- SOCS2 (suppressor of cytokine signaling 2)
- CHEK2 (checkpoint kinase 2)
- PPARG (peroxisome proliferator activated receptor gamma)
- DIPK1A (divergent protein kinase domain 1A)
- TIMM17B (translocase of inner mitochondrial membrane 17B)

Decreased expression (16):
- SLC7A5 (solute carrier family 7 member 5)
- ADI1 (acireductone dioxygenase 1)
- LDHD (lactate dehydrogenase D)
- MAPK13 (mitogen-activated protein kinase 13)
- VDAC1 (voltage dependent anion channel 1)
- CCDC86 (coiled-coil domain containing 86)
- ZNF586 (zinc finger protein 586)
- LOC124907782 (dual specificity protein phosphatase 22)
- IARS2 (isoleucyl-tRNA synthetase 2, mitochondrial)
- TEX10 (testis expressed 10)
- PLK1 (polo like kinase 1)
- HSD17B11 (hydroxysteroid 17-beta dehydrogenase 11)
- SPAG4 (sperm associated antigen 4)
- CDKN1B (cyclin dependent kinase inhibitor 1B)
- PKIG (cAMP-dependent protein kinase inhibitor gamma)
- DUSP11 (dual specificity phosphatase 11)
